Organism: Homo sapiens
Source: Harmonizome dataset CMAP Signatures of Differentially Expressed Genes for Small Molecules
Set type: small molecule perturbation
Association: gene-small molecule associations by differential expression of gene following small molecule perturbation
Measurement: gene expression by microarray

Increased expression (99):
ABCB9 ACE2 AGO4 AIM2 ALDH3B2 AP2B1 AQP3 ARL14 ATF7IP ATP6V0A1 CABIN1 CAMK4 CASP10 CCDC85B CDHR2 CEACAM3 CEACAM6 CEMIP CHST11 COL9A2 CSGALNACT1 CTDP1 CYP2J2 CYTH1 DMBT1
DNPEP DSCAM EPHA4 EPHA5 EYA4 GLRA1 GNS GPR19 HIRA HSD17B14 HTR4 IFT140 IGFBP5 IGHM IL11 IL15RA IL7 IRX4 KIF5C KRT6A LATS1 LIPG LMF1 LPAR6 LRP1
LRRK1 MAP7 MAPK10 MED25 MICAL2 MMP14 MT3 MUC1 NMRK2 NPFF OR52A1 PCYT1B PHF8 PIP5K1A PKP4 PPBP PPP3R1 PRR3 PRRC2B PTGES PTGS2 PTHLH RARG RASAL2 REEP2
SAA4 SEMA4A SERPINB3 SLC7A7 SPHK2 SPTBN1 ST3GAL5 SULT1A2 TAT TBL2 TBR1 TIMM50 TSPAN31 TXNRD3 UNC45A USP5 WIPF1 XRCC4 ZIC3 ZNF219 ZNF222 ZNF385D ZNF467 ZNF589

Decreased expression (97):
- F3 (coagulation factor III, tissue factor)
- TAF15 (TATA-box binding protein associated factor 15)
- NDE1 (nudE neurodevelopment protein 1)
- TRAPPC14 (trafficking protein particle complex subunit 14)
- AZI2 (5-azacytidine induced 2)
- NALF1 (NALCN channel auxiliary factor 1)
- RAD54L2 (RAD54 like 2)
- ABHD18 (abhydrolase domain containing 18)
- DIP2A (DIP2 acetate--CoA ligase A)
- SH3BGR (SH3 domain binding glutamate rich protein)
- RGCC (regulator of cell cycle)
- SND1-IT1 (SND1 intronic transcript 1)
- MACO1 (macoilin 1)
- DCUN1D2 (defective in cullin neddylation 1 domain containing 2)
- PLEKHO2 (pleckstrin homology domain containing O2)
- GNB1L (G protein subunit beta 1 like)
- H2AC11 (H2A clustered histone 11)
- CCDC68 (coiled-coil domain containing 68)
- CHMP6 (charged multivesicular body protein 6)
- EAF2 (ELL associated factor 2)
- AP3M2 (adaptor related protein complex 3 subunit mu 2)
- NPM3 (nucleophosmin/nucleoplasmin 3)
- ZNF552 (zinc finger protein 552)
- TTBK2 (tau tubulin kinase 2)
- EFNA3 (ephrin A3)
- H2AC14 (H2A clustered histone 14)
- CDKN2AIP (CDKN2A interacting protein)
- FAAP24 (FA core complex associated protein 24)
- DCAF13 (DDB1 and CUL4 associated factor 13)
- SMAD7 (SMAD family member 7)
- ALG12 (ALG12 alpha-1,6-mannosyltransferase)
- NR1H2 (nuclear receptor subfamily 1 group H member 2)
- FBXL6 (F-box and leucine rich repeat protein 6)
- ZNF324 (zinc finger protein 324)
- PLAC8 (placenta associated 8)
- IFNA14 (interferon alpha 14)
- STAG3L4 (STAG3 cohesin complex component like 4 (pseudogene))
- TMEM115 (transmembrane protein 115)
- STAG3L1 (STAG3 cohesin complex component like 1 (pseudogene))
- GLCE (glucuronic acid epimerase)
- PDK4 (pyruvate dehydrogenase kinase 4)
- B4GALNT1 (beta-1,4-N-acetyl-galactosaminyltransferase 1)
- C1orf159 (chromosome 1 open reading frame 159)
- ZNF329 (zinc finger protein 329)
- ZNF408 (zinc finger protein 408)
- MOGS (mannosyl-oligosaccharide glucosidase)
- CCDC106 (coiled-coil domain containing 106)
- SCN1B (sodium voltage-gated channel beta subunit 1)
- CCNT1 (cyclin T1)
- ZNHIT2 (zinc finger HIT-type containing 2)
- HELZ (helicase with zinc finger)
- FAM53B (family with sequence similarity 53 member B)
- FKBP1B (FKBP prolyl isomerase 1B)
- COG7 (component of oligomeric golgi complex 7)
- METTL25B (methyltransferase like 25B)
- SCAMP5 (secretory carrier membrane protein 5)
- ZNF253 (zinc finger protein 253)
- CCNJ (cyclin J)
- EN1 (engrailed homeobox 1)
- POLR3F (RNA polymerase III subunit F)
- ASAP1-IT1 (ASAP1 intronic transcript 1)
- RPL10L (ribosomal protein L10 like)
- JHY (junctional cadherin complex regulator)
- TMEM209 (transmembrane protein 209)
- ADGRG2 (adhesion G protein-coupled receptor G2)
- NRGN (neurogranin)
- TRMT2A (tRNA methyltransferase 2A)
- SLC50A1 (solute carrier family 50 member 1)
- POLR3D (RNA polymerase III subunit D)
- CFAP44 (cilia and flagella associated protein 44)
- H2AC8 (H2A clustered histone 8)
- RAI2 (retinoic acid induced 2)
- MCTP1 (multiple C2 and transmembrane domain containing 1)
- BIRC3 (baculoviral IAP repeat containing 3)
- ATG16L1 (autophagy related 16 like 1)
- RIGI (RNA sensor RIG-I)
- APLP1 (amyloid beta precursor like protein 1)
- BAHD1 (bromo adjacent homology domain containing 1)
- IRAK4 (interleukin 1 receptor associated kinase 4)
- PGAP6 (post-GPI attachment to proteins 6)
- ZNF675 (zinc finger protein 675)
- TRAIP (TRAF interacting protein)
- AP1AR (adaptor related protein complex 1 associated regulatory protein)
- MOXD1 (monooxygenase DBH like 1)
- DNAJC3 (DnaJ heat shock protein family (Hsp40) member C3)
- ZNF442 (zinc finger protein 442)
- LRRC37A3 (leucine rich repeat containing 37 member A3)
- PAN2 (poly(A) specific ribonuclease subunit PAN2)
- HAMP (hepcidin antimicrobial peptide)
- FANCE (FA complementation group E)
- ANKZF1 (ankyrin repeat and zinc finger peptidyl tRNA hydrolase 1)
- H3C3 (H3 clustered histone 3)
- TMCC2 (transmembrane and coiled-coil domain family 2)
- PRSS22 (serine protease 22)
- PIM2 (Pim-2 proto-oncogene, serine/threonine kinase)
- PRMT7 (protein arginine methyltransferase 7)
- SNORA21 (small nucleolar RNA, H/ACA box 21)

Set: nadide-5873
